Organism: Homo sapiens
Source: Enrichr library LINCS L1000 Chem Pert Consensus Sigs
Set type: genes differentially expressed after treatment with a drug or compound
Resource: https://maayanlab.cloud/sigcom-lincs/#/Download

Up-regulated or higher (248):
ABCC4, ACAT2, ACOX2, ADAMDEC1, ADGRG6, ADIRF, ADRB2, AGPAT5, AHR, AK4, AKR1C3, ALDH1A3, AMD1, AMIGO2, ANPEP, ANXA1, APOC1, ARMCX1, ATF1, ATF5, AXL, BIRC5, C1QTNF3, C1S, C2CD5,
CADPS2, CAPG, CARHSP1, CCL5, CCNA2, CCNE2, CD58, CDC20, CDH6, CDKN2C, CDKN3, CEACAM6, CHEK2, CILP, CLEC2B, CLIC2, COL10A1, COMP, CPE, CPVL, CSGALNACT1, CTSO, CXCL12, CXCL9, DCK,
DCTPP1, DHCR24, DNAJC12, DOCK4, DOK5, DPYD, DPYSL3, EAF2, EAPP, EBP, ECM2, EFNA1, ELOVL6, ELP5, ENPP1, EPYC, ERG, EVI2A, EXOSC4, FDPS, FGF13, FMO5, FOXA1, FST, FZD5,
G3BP1, GALNT6, GALNT7, GCAT, GEMIN2, GINS1, GINS2, GLUL, GMDS, GNPDA1, GOLPH3L, GPD1L, GTF3A, GUCY1A1, GULP1, HMGB3, HMGCR, HMGCS1, HNMT, HOPX, HPGDS, HSBP1, ICA1, IDI1, IFRD2,
IGF1, IMP3, INSIG1, ITGAE, JADE2, KCNJ15, KCNS3, KDELR3, KRT19, KYNU, LAT2, LDB2, LDLR, LIPA, LIPT1, LMO2, LPAR6, LSM2, LSM3, LYN, LYPD1, LYPLA1, LYZ, MAFB, MALL,
MAP7, MARCKSL1, MAT2B, MB, MCM6, MCUB, MFAP5, MGAT2, MMP13, MOCS2, MREG, MRPS16, MRPS18B, MSMB, MSMO1, NAT1, NINJ2, NME4, NMI, NPL, NPY, NR3C1, NRP1, ODC1, OIP5,
OLFML3, PCCB, PCLAF, PCP4, PCTP, PDE4B, PDGFD, PDGFRL, PDSS1, PENK, PITPNC1, PLA2G7, PLAAT4, PLAC8, PLAU, PLN, PLSCR1, PLSCR4, PMEPA1, POLE2, POLG2, PPP1R14B, PPP1R3C, PPP2R3C, PRDX3,
PRDX4, PRIM1, PRKCH, PRKCQ, PRKD3, PSMA6, PTER, RAB13, RAB20, RBM47, RBX1, RNASE1, RNASEH2A, RNF130, RNF5, RPA3, RPS5, RXYLT1, S100P, SAR1B, SC5D, SCD, SEPHS1, SERPINF1, SET,
SFRP4, SH3BGRL, SIRT5, SLC15A2, SLC19A1, SLC1A1, SLC24A3, SLC2A5, SLC37A4, SLC39A8, SNRPG, SNUPN, SPARC, SPINK2, SPOCK1, SPRY1, SPTSSA, SQLE, SRPX2, ST3GAL5, STEAP1, TARP, TBL1XR1, TEX30, TFDP1,
TFEC, TFPI, THBS1, TIMM17B, TIMM8B, TMEM126B, TMEM97, TMX1, TNFAIP6, TRMT112, TSPAN13, TSPAN6, TXNDC9, UAP1, UBL4A, VAMP8, VCAM1, VDAC1, XPO7, ZBED8, ZFP36L2, ZFPM2, ZHX2

Down-regulated or lower (241):
CHAC1, GDF15, RBP1, SCGB2A1, SMARCD3, NELL2, KRT16, HMG20B, ACADVL, FOSB, CREG1, CDKN1A, ARG1, TAX1BP1, HNRNPA3, FBXW7, MAP1B, DSP, PTDSS1, UCP2, NMT2, COL9A2, DSG1, BIRC7, LEF1,
DST, TTC3, PLK2, CDSN, DNM1L, SERTAD2, MSX1, PEG10, EFHC1, STAM, SFN, PLEKHB1, FLNA, ESYT1, ITPRID2, KLK8, IFRD1, ITGB7, TARDBP, FDXR, COL1A1, GSDMB, AP1G2, CXCL8, STK10,
USP47, ZIC1, CCT6A, KLC1, ZMYND8, CLCA2, SYBU, FMO2, TUBB6, GAB2, GPM6B, RAB11FIP1, HOXB6, EPHB6, CTSV, AZGP1, PSAT1, DHRS1, WFDC1, PRKCZ, KRT2, MDM2, KLC2, COTL1, DNAJB2,
KLK7, TPPP3, GABRP, NCALD, LRRN3, SLPI, TMEM45A, ZDHHC11, LYST, ASNS, CSRP2, COL7A1, DSC1, STC1, IER5, KIF3B, CUL9, PRAME, SCGB1D2, DRAP1, RRBP1, DSC3, NRXN3, CDK11A, TUBB3,
ABCC10, ANO1, FGFR3, KAZN, PPFIA1, PMEL, FAM107A, TIGAR, MYBL1, PLPP2, ACTN4, SERPINB5, GABBR1, SUGP2, DLX2, RTN3, ARHGEF12, TP63, FGF9, TUBB2B, PILRB, BTBD3, RBM6, PGGHG, ASAP2,
EREG, AHNAK, MACF1, PNISR, NDUFV1, PPME1, NADSYN1, SLC2A3, DEGS1, KRT17, REC8, PFKL, TENT5A, COL9A3, UCHL1, DLX5, KLF5, ZMAT3, CACNA2D2, MFAP3L, KRT23, HSPH1, COL4A5, ASS1, LCE2B,
PERP, MAPK13, RND3, MICAL1, SPRR1B, SPAG1, KRT5, ATF3, CCNL1, COBL, AHCYL1, CAPRIN2, UBR4, HSPA9, MAPK8IP3, PLCB4, RBM26, G0S2, GRIA2, CA2, COL6A2, PSMD2, ATP1B3, FAT1, STK25,
INPP5F, IDE, MOAP1, DNAJC6, DCT, SNRNP70, LGR5, GSTP1, EPS8L2, CLASP1, SCRIB, IKZF1, CALML3, KRT1, LUC7L3, STUB1, CDK5RAP3, JAG2, SUN1, ARHGEF4, PTCH1, LTBP1, COL18A1, KRT6A, VAMP1,
SCD5, ENTPD4, FAM131A, SERPINB7, HAL, PCDH9, CXADR, SST, KDM3A, ACSL1, CCP110, DNAJC10, FLG, NCAM1, HLA-DQA1, GNAI1, DHRS2, RBM34, KRT6B, BDNF, TACSTD2, COL6A1, CEBPG, CYFIP2, DYNC1H1,
RCAN1, KRT14, ANKRD11, NXF1, SRRM2, COL15A1, JAG1, CALML5, STMN2, TRIM29, SLC7A1, MINK1, HEY1, LY6D, SCGB2A2, TYRP1

Gene list: KU-55933
